Organism: Homo sapiens
Source: Enrichr library LINCS L1000 Chem Pert
Set type: genes differentially expressed after treatment with a drug or compound
Resource: https://clue.io/

Up-regulated or higher (62):
- ADAMDEC1 (ADAM like decysin 1)
- ALDH6A1 (aldehyde dehydrogenase 6 family member A1)
- ANOS1 (anosmin 1)
- APOLD1 (apolipoprotein L domain containing 1)
- BEX1 (brain expressed X-linked 1)
- BEX3 (brain expressed X-linked 3)
- CAPN3 (calpain 3)
- CCN1 (cellular communication network factor 1)
- CCN2 (cellular communication network factor 2)
- CD55 (CD55 molecule (Cromer blood group))
- CD9 (CD9 molecule)
- CDH11 (cadherin 11)
- CES1 (carboxylesterase 1)
- CXCL12 (C-X-C motif chemokine ligand 12)
- CXCR4 (C-X-C motif chemokine receptor 4)
- CYP4F3 (cytochrome P450 family 4 subfamily F member 3)
- ELANE (elastase, neutrophil expressed)
- ENC1 (ectodermal-neural cortex 1)
- F2RL1 (F2R like trypsin receptor 1)
- FBN2 (fibrillin 2)
- GAB2 (GRB2 associated binding protein 2)
- GALC (galactosylceramidase)
- GSTA1 (glutathione S-transferase alpha 1)
- HTATIP2 (HIV-1 Tat interactive protein 2)
- IFI44 (interferon induced protein 44)
- IFI44L (interferon induced protein 44 like)
- IFI6 (interferon alpha inducible protein 6)
- IFIT1 (interferon induced protein with tetratricopeptide repeats 1)
- IGF1R (insulin like growth factor 1 receptor)
- IGFBP5 (insulin like growth factor binding protein 5)
- IQGAP1 (IQ motif containing GTPase activating protein 1)
- IRS1 (insulin receptor substrate 1)
- LXN (latexin)
- ME2 (malic enzyme 2)
- MPO (myeloperoxidase)
- MYO5C (myosin VC)
- NET1 (neuroepithelial cell transforming 1)
- NETO2 (neuropilin and tolloid like 2)
- NREP (neuronal regeneration related protein)
- PAPSS2 (3'-phosphoadenosine 5'-phosphosulfate synthase 2)
- PDK4 (pyruvate dehydrogenase kinase 4)
- PELI2 (pellino E3 ubiquitin protein ligase family member 2)
- PHLDA2 (pleckstrin homology like domain family A member 2)
- PIGB (phosphatidylinositol glycan anchor biosynthesis class B)
- PIGP (phosphatidylinositol glycan anchor biosynthesis class P)
- PLA1A (phospholipase A1 member A)
- PLCB1 (phospholipase C beta 1)
- R3HDM2 (R3H domain containing 2)
- RNASE1 (ribonuclease A family member 1, pancreatic)
- SH3BGRL (SH3 domain binding glutamate rich protein like)
- SLC67A1 (solute carrier family 67 member 1)
- SMURF2 (SMAD specific E3 ubiquitin protein ligase 2)
- STC1 (stanniocalcin 1)
- SVIL (supervillin)
- TBC1D31 (TBC1 domain family member 31)
- TCN1 (transcobalamin 1)
- TGFBR2 (transforming growth factor beta receptor 2)
- THBD (thrombomodulin)
- TNNT1 (troponin T1, slow skeletal type)
- TOR1A (torsin family 1 member A)
- TSPAN7 (tetraspanin 7)
- WDTC1 (WD and tetratricopeptide repeats 1)

Down-regulated or lower (53):
- ALDOC (aldolase, fructose-bisphosphate C)
- BACE2 (beta-secretase 2)
- BST2 (bone marrow stromal cell antigen 2)
- CADM1 (cell adhesion molecule 1)
- CCDC86 (coiled-coil domain containing 86)
- CD74 (CD74 molecule)
- CDC42 (cell division cycle 42)
- DDIT4 (DNA damage inducible transcript 4)
- DHRS2 (dehydrogenase/reductase 2)
- DUSP2 (dual specificity phosphatase 2)
- EIF3B (eukaryotic translation initiation factor 3 subunit B)
- EPHA3 (EPH receptor A3)
- FABP7 (fatty acid binding protein 7)
- FAM30A (family with sequence similarity 30 member A)
- GBP1 (guanylate binding protein 1)
- GJA1 (gap junction protein alpha 1)
- GRWD1 (glutamate rich WD repeat containing 1)
- HLA-F (major histocompatibility complex, class I, F)
- HLA-G (major histocompatibility complex, class I, G)
- HOXA5 (homeobox A5)
- IL13RA2 (interleukin 13 receptor subunit alpha 2)
- IL32 (interleukin 32)
- KRT23 (keratin 23)
- KRT7 (keratin 7)
- LPL (lipoprotein lipase)
- LTF (lactotransferrin)
- NEFH (neurofilament heavy chain)
- PSMB8 (proteasome 20S subunit beta 8)
- PTN (pleiotrophin)
- RBP4 (retinol binding protein 4)
- RCAN1 (regulator of calcineurin 1)
- RCN1 (reticulocalbin 1)
- RPS6KA1 (ribosomal protein S6 kinase A1)
- RTN2 (reticulon 2)
- RUNX1 (RUNX family transcription factor 1)
- SCGB1D2 (secretoglobin family 1D member 2)
- SCGB2A2 (secretoglobin family 2A member 2)
- SDC2 (syndecan 2)
- SERPINA1 (serpin family A member 1)
- SHC1 (SHC adaptor protein 1)
- SLC5A6 (solute carrier family 5 member 6)
- SPINK2 (serine peptidase inhibitor Kazal type 2)
- STK17A (serine/threonine kinase 17a)
- TCTN1 (tectonic family member 1)
- TENT4A (terminal nucleotidyltransferase 4A)
- TF (transferrin)
- TM9SF3 (transmembrane 9 superfamily member 3)
- TUBB2A (tubulin beta 2A class IIa)
- TXNDC9 (thioredoxin domain containing 9)
- VLDLR (very low density lipoprotein receptor)
- ZFP36L2 (ZFP36 like 2 zinc finger CCCH-type)
- ZMYM2 (zinc finger MYM-type containing 2)
- ZNF274 (zinc finger protein 274)

Gene list: LJP008 A375 24H-sirolimus-10
